Organism: Homo sapiens
Source: Harmonizome dataset Tahoe Therapeutics Tahoe 100M Perturbation Atlas
Set type: drug perturbation
Association: gene-drug perturbation associations by differential expression of gene following drug perturbation
Measurement: gene expression by RNA-seq

Increased expression (100):
- PTMA (prothymosin alpha)
- FTL (ferritin light chain)
- TPT1 (tumor protein, translationally-controlled 1)
- FTH1 (ferritin heavy chain 1)
- EPCAM (epithelial cell adhesion molecule)
- KRT18 (keratin 18)
- CTNNB1 (catenin beta 1)
- RPL35A (ribosomal protein L35a)
- HSPA5 (heat shock protein family A (Hsp70) member 5)
- CALM2 (calmodulin 2)
- RPL12 (ribosomal protein L12)
- RPS12 (ribosomal protein S12)
- PTPRN2 (protein tyrosine phosphatase receptor type N2)
- DSPP (dentin sialophosphoprotein)
- RPS3 (ribosomal protein S3)
- PGK1 (phosphoglycerate kinase 1)
- RPS6 (ribosomal protein S6)
- RPS21 (ribosomal protein S21)
- ARL6IP1 (ARL6 interacting reticulophagy regulator 1)
- NPM1 (nucleophosmin 1)
- RPL37A (ribosomal protein L37a)
- CTNND1 (catenin delta 1)
- KRT8 (keratin 8)
- SCD (stearoyl-CoA desaturase)
- SPTBN1 (spectrin beta, non-erythrocytic 1)
- RPS19 (ribosomal protein S19)
- ERO1A (endoplasmic reticulum oxidoreductase 1 alpha)
- CANX (calnexin)
- RPL18 (ribosomal protein L18)
- AHNAK (AHNAK nucleoprotein)
- KDM3A (lysine demethylase 3A)
- SERINC5 (serine incorporator 5)
- MACC1 (MET transcriptional regulator MACC1)
- RPS13 (ribosomal protein S13)
- SYNE2 (spectrin repeat containing nuclear envelope protein 2)
- SLC38A1 (solute carrier family 38 member 1)
- IRF2BP2 (interferon regulatory factor 2 binding protein 2)
- PARP14 (poly(ADP-ribose) polymerase family member 14)
- GOLGA4 (golgin A4)
- RPS25 (ribosomal protein S25)
- RPS27A (ribosomal protein S27a)
- FAT1 (FAT atypical cadherin 1)
- CEMIP (cell migration inducing hyaluronidase 1)
- RPS8 (ribosomal protein S8)
- H1-0 (H1.0 linker histone)
- RAD21 (RAD21 cohesin complex component)
- RPL31 (ribosomal protein L31)
- RBM39 (RNA binding motif protein 39)
- RPLP2 (ribosomal protein lateral stalk subunit P2)
- STT3B (STT3 oligosaccharyltransferase complex catalytic subunit B)
- B2M (beta-2-microglobulin)
- HNRNPU (heterogeneous nuclear ribonucleoprotein U)
- RPL23 (ribosomal protein L23)
- RPL34 (ribosomal protein L34)
- RPL36 (ribosomal protein L36)
- NKD1 (NKD inhibitor of Wnt signaling pathway 1)
- LDHA (lactate dehydrogenase A)
- KDM7A (lysine demethylase 7A)
- GSTP1 (glutathione S-transferase pi 1)
- ZMYND8 (zinc finger MYND-type containing 8)
- PRELID2 (PRELI domain containing 2)
- RPS24 (ribosomal protein S24)
- TMSB10 (thymosin beta 10)
- EIF1 (eukaryotic translation initiation factor 1)
- RPL13A (ribosomal protein L13a)
- SEMA3B (semaphorin 3B)
- CTNNA1 (catenin alpha 1)
- EHBP1 (EH domain binding protein 1)
- RPL36A (ribosomal protein L36a)
- RPL19 (ribosomal protein L19)
- HNRNPA2B1 (heterogeneous nuclear ribonucleoprotein A2/B1)
- RPL32 (ribosomal protein L32)
- STAU1 (staufen double-stranded RNA binding protein 1)
- RPLP1 (ribosomal protein lateral stalk subunit P1)
- STAT1 (signal transducer and activator of transcription 1)
- YWHAB (tyrosine 3-monooxygenase/tryptophan 5-monooxygenase activation protein beta)
- TPM4 (tropomyosin 4)
- PRRC2C (proline rich coiled-coil 2C)
- PSMA7 (proteasome 20S subunit alpha 7)
- ZNF292 (zinc finger protein 292)
- EPB41L1 (erythrocyte membrane protein band 4.1 like 1)
- B4GALT5 (beta-1,4-galactosyltransferase 5)
- GCC2 (GRIP and coiled-coil domain containing 2)
- RACK1 (receptor for activated C kinase 1)
- BCL2L1 (BCL2 like 1)
- ARHGAP5 (Rho GTPase activating protein 5)
- PLAUR (plasminogen activator, urokinase receptor)
- P4HA1 (prolyl 4-hydroxylase subunit alpha 1)
- RPL28 (ribosomal protein L28)
- ELF3 (E74 like ETS transcription factor 3)
- TMSB4X (thymosin beta 4 X-linked)
- OGA (O-GlcNAcase)
- EIF4G2 (eukaryotic translation initiation factor 4 gamma 2)
- RPLP0 (ribosomal protein lateral stalk subunit P0)
- PCLO (piccolo presynaptic cytomatrix protein)
- SNTB1 (syntrophin beta 1)
- ETV6 (ETS variant transcription factor 6)
- PPP1R15A (protein phosphatase 1 regulatory subunit 15A)
- RPL27A (ribosomal protein L27a)
- S100A6 (S100 calcium binding protein A6)

Decreased expression (100):
PABPC1, EGR1, GAPDH, RBM25, ARHGAP26, HMGA1, FOSL1, CEMIP2, GLS2, POLR2A, TSC22D2, TIMP2, FUS, SMURF2, ADNP, TJP1, CDK2AP2, CCNL1, ABL2, LUC7L3, BTBD10, BIRC6, VCL, PPDPF, ABTB2,
CST3, COG5, ZFP36, SND1, TAF3, WWC1, SPRED2, EIF3H, ANO10, PCBP2, DIAPH1, UBAP2, P4HB, PDXDC1, HDAC9, SPINT2, SLC4A7, PSMD14, KPNA4, APLP2, EXT1, DIAPH3, SEC31A, KHDRBS3, SIK3,
MBNL1, SLC71A2, CDK6, DOCK4, TAPBP, ERBIN, PDIA5, PTEN, EEPD1, MAPK8, PSME4, NKTR, FNDC3B, LENG8, MON2, TASOR2, GPATCH2L, SREK1, SETX, SETD1B, TEAD1, MAP3K11, CNNM4, BZW2, TMEM165,
ATAD2, TNPO3, ATP5F1B, RAB7A, TENT4A, LAMA4, PIK3C2A, INTS6, TFG, NEDD4L, PPP4R2, CLDN4, ACBD3, UBE4A, ATP11B, MIDEAS, TIMM23B, RCOR1, ANKRD17, LRP12, HM13, HSP90AA1, PRRG1, PHLPP1, LEMD3

Set: Almonertinib (hydrochloride)_SW1417
Almonertinib (hydrochloride) perturbation in SW1417 cell line (Tahoe Therapeutics)
